Gene list: CRCGN011_HEPG2_24H:L17
Species: Homo sapiens
Database: Harmonizome dataset Carcinogenome Chemical Perturbation Carcinogenicity Signatures
Description: 4-nitro-o-phenylenediamine 2.5 um perturbation at 24 h in HEPG2 (Carcinogenome)
Set type: small molecule perturbation
Association: gene-small molecule perturbation associations by differential expression of gene following small molecule perturbation
Measurement: gene expression by L1000 assay

Increased expression (84):
- SERPINE1 (serpin family E member 1)
- PCDHB11 (protocadherin beta 11)
- LAGE3 (L antigen family member 3)
- INPP4B (inositol polyphosphate-4-phosphatase type II B)
- E2F2 (E2F transcription factor 2)
- LYN (LYN proto-oncogene, Src family tyrosine kinase)
- PNKP (polynucleotide kinase 3'-phosphatase)
- RELB (RELB proto-oncogene, NF-kB subunit)
- UBQLN2 (ubiquilin 2)
- TXNRD1 (thioredoxin reductase 1)
- NOTCH1 (notch receptor 1)
- STK10 (serine/threonine kinase 10)
- NUDT9 (nudix hydrolase 9)
- ABHD4 (abhydrolase domain containing 4, N-acyl phospholipase B)
- UGDH (UDP-glucose 6-dehydrogenase)
- KLHL9 (kelch like family member 9)
- RAB11FIP2 (RAB11 family interacting protein 2)
- SMARCD2 (SWI/SNF related BAF chromatin remodeling complex subunit D2)
- CHN1 (chimerin 1)
- ABCB6 (ATP binding cassette subfamily B member 6 (LAN blood group))
- VAV3 (vav guanine nucleotide exchange factor 3)
- PRKCH (protein kinase C eta)
- PRR15L (proline rich 15 like)
- VPS28 (VPS28 subunit of ESCRT-I)
- CABYR (calcium binding tyrosine phosphorylation regulated)
- CCNF (cyclin F)
- MAFG (MAF bZIP transcription factor G)
- IKBKE (inhibitor of nuclear factor kappa B kinase subunit epsilon)
- ZCCHC2 (zinc finger CCHC-type containing 2)
- KEAP1 (kelch like ECH associated protein 1)
- PHKA1 (phosphorylase kinase regulatory subunit alpha 1)
- DHDDS (dehydrodolichyl diphosphate synthase subunit)
- JADE2 (jade family PHD finger 2)
- SRC (SRC proto-oncogene, non-receptor tyrosine kinase)
- RRS1 (regulator of ribosome synthesis 1)
- GARRE1 (granule associated Rac and RHOG effector 1)
- ADAT1 (adenosine deaminase tRNA specific 1)
- METTL16 (methyltransferase 16, RNA N6-adenosine)
- SMAD2 (SMAD family member 2)
- SQSTM1 (sequestosome 1)
- FZD7 (frizzled class receptor 7)
- MIS18A (MIS18 kinetochore protein A)
- SLC35D2 (solute carrier family 35 member D2)
- TPGS2 (tubulin polyglutamylase complex subunit 2)
- TXNL1 (thioredoxin like 1)
- RIPPLY3 (ripply transcriptional repressor 3)
- MAGEA6 (MAGE family member A6)
- TESC (tescalcin)
- ROCK1 (Rho associated coiled-coil containing protein kinase 1)
- CSNK1A1 (casein kinase 1 alpha 1)
- LGSN (lengsin, lens protein with glutamine synthetase domain)
- SFTPB (surfactant protein B)
- TCF7 (transcription factor 7)
- CD7 (CD7 molecule)
- PSMC4 (proteasome 26S subunit, ATPase 4)
- CLPX (caseinolytic mitochondrial matrix peptidase chaperone subunit X)
- CEP170 (centrosomal protein 170)
- CAPNS1 (calpain small subunit 1)
- SS18 (SS18 subunit of BAF chromatin remodeling complex)
- P4HA2 (prolyl 4-hydroxylase subunit alpha 2)
- RPS6KA3 (ribosomal protein S6 kinase A3)
- SMAD4 (SMAD family member 4)
- DOCK5 (dedicator of cytokinesis 5)
- TACC3 (transforming acidic coiled-coil containing protein 3)
- EI24 (EI24 autophagy associated transmembrane protein)
- SPATA6L (spermatogenesis associated 6 like)
- SSRP1 (structure specific recognition protein 1)
- GALNT2 (polypeptide N-acetylgalactosaminyltransferase 2)
- PROSER1 (proline and serine rich 1)
- CRK (CRK proto-oncogene, adaptor protein)
- ZNF696 (zinc finger protein 696)
- DDX19B (DEAD-box helicase 19B)
- RBFA (ribosome binding factor A)
- NTM (neurotrimin)
- KLHL21 (kelch like family member 21)
- KIF3C (kinesin family member 3C)
- MAGEA10 (MAGE family member A10)
- ACADSB (acyl-CoA dehydrogenase short/branched chain)
- PSMD8 (proteasome 26S subunit, non-ATPase 8)
- RPRD1A (regulation of nuclear pre-mRNA domain containing 1A)
- ACTR10 (actin related protein 10)
- RFXANK (regulatory factor X associated ankyrin containing protein)
- TLK1 (tousled like kinase 1)
- TGFB1I1 (transforming growth factor beta 1 induced transcript 1)

Decreased expression (58):
GTPBP8 RPS4Y1 LDHD MRPS2 CD320 TCFL5 KDM3A TARBP1 MAP7 ADI1 CTSD TLE1 NGRN RAI14 ABHD10 ACAA1 PCNA MAPK13 SLC35A5 ACVR2B FBXO3 MUC6 SEMA4D ITGB7 CRBN
ATP6V1D TMEM39A CSTA AZGP1 SUPV3L1 MRPS10 EPHA1 ZBED2 PSMB9 ENPP4 GOLGB1 REXO4 PRSS22 TTC13 ZDHHC13 ITFG1 ITGB1BP1 KLK11 SEMA4A SHC2 ZNF12 TMEM74B FBXO46 BGLAP PSRC1
SEL1L3 DDX3Y C1GALT1C1 AMOTL2 NPDC1 KRT6B DDR2 EZH2
